# klf7 17123745 olfactory epithelium lof mouse gpl1261 gds2069

Organism: Mus musculus
Source: Enrichr library TF-LOF Expression from GEO
Set type: genes differentially expressed after knockdown, knockout, mutation or overexpression of the named gene
Resource: http://www.ncbi.nlm.nih.gov/geo/

Up-regulated or higher (175):
1700123K08Rik, 2610021J01Rik, 4921511E18Rik, 4932416J16Rik, 4933433H22Rik, 5730407O05Rik, 5830474E16Rik, A230051N06Rik, A330106F07Rik, A930036K24Rik, Abhd8, Adamtsl1, Aftph, Agrn, AI317158, AI503316, AK013187, Alas2, Ank3, Arid5b, Atg2b, Atp6v1c2, AV304014, BB187157, BB213608,
BB372199, BB463650, BB800744, BC051019, Bdh2, BE949326, BE992058, BI134314, Bid, BM234069, BM935608, BM942607, Bmpr2, Bpnt2, C030006K11Rik, C1d, C80918, Cables1, Card11, Cbfa2t2, Cbx1, Ccl27b, Ccn1, Ccnd3, Cdc14a,
Cdk19os, Cep89, Clec2h, Clmn, Clvs1, Cnot11, Col23a1, Cox6a2, Cpa1, Cryab, Cxcl12, Dcaf10, Dennd3, Dixdc1, Dlx5, Dnaaf2, Dusp1, E430024I08Rik, Ednra, Egln3, Eif2ak1, Entpd1, Ets1, Fbxl18, Fbxo32,
Fgl2, Fmn1, Foxf1, Fscn2, Ghsr, GM10562, Gm12669, GM19827, Gm20274, Gm3579, Gphn, Grid1, Haghl, Hmx3, Ip6k1, Itga8, Jun, Kcna1, Lox, Ly6f, Map3k7, Gck, Mgat5, Mtx3, Myt1l,
Nacc1, Nalcn, Nek1, Npff, Nppa, Nup133, Obp1a, Onecut2, Opa3, Or13c7d, Orm1, Pacsin3, Pde4b, Pip5k1a, Plec, Plekha4, Ppp2cb, Prrc1, Pstk, Ptar1, Ptgs1, Pum1, R74862, Rab17, Rbms2,
Rcbtb2, Relch, Sdc1, Seh1l, Sertm1, Sh3rf3, Shisa9, Slc11a2, Slc25a36, Slc26a11, Slc3a1, Slc46a3, Slc4a1, Slc9a5, Smox, Snrnp48, Snrnp70, Spp2, Add1, Srsf1, Synj2, Sytl3, Tbc1d22b, Tcf21, Tcf4,
Tchh, Themis, Tiparp, Tmem260, Tmem60, Tmtc2, Tpgs1, Trim17, Trim41, Trio, Trmt2a, Trpc5, Txndc11, Ubald2, Uhmk1, Umod, Vezf1, Vps33a, Vtn, Wdr95, Zbtb10, Zfand1, Zfp148, Zmym3, Znf41-ps

Down-regulated or lower (272):
Mia2, B130019D13Rik, 9130214F15Rik, Smyd4, Ppargc1a, Top1, Gpatch2, Tmcc2, Atp6v1g1, Sesn2, BB214084, Clstn2, Hipk3, Emc2, Acoxl, Ptpn1, Tmsb10, BE648367, Cend1, Traf3, Tiam2, Ifngr2, Syn1, Lrp11, 6330415G19Rik,
Vangl2, Tvp23a, Arr3, Lig4, Mllt11, Asap2, 5730433N10Rik, AI464196, Mtmr9, Adcy3, Cdc50a, Lgalsl2, Tln1, AI848149, Mettl8, Uchl1, Glt28d2, Zxdc, BB321369, Hs3st5, Nxpe3, Mustn1, Serpina12, Tspan6, Med25,
Myo9a, Syp, Tshz2, LOC73899, Mix23, AW549913, Usp32, Cnga2, Resp18, Tmem106a, Setd6, Gemin2, Kif4, Pcsk2, 1425469_A_AT, Amph, Nptx2, Scfd1, Xpo5, Runx1, 5830462O15Rik, C76554, BG069609, Wdr17, Rmdn2,
Pbk, Agpat4, Map6, AW554535, Zfp697, Unc13a, Clgn, AI836737, Ahsp, Aspn, Carns1, 9530046B11Rik, Mgat4e, Prmt2, Prph, BG076280, Ube2w, Nab1, 9330102E08Rik, Ndrg4, Flrt1, Exoc6, AV312182, Exoc8, D830039M14Rik,
Glyat, Usp24, Nsun6, BI499715, BE956567, Gnal, Mapk1, BM241898, Adrb3, Lztr1, Tstd3, Cysltr1, BB374993, Carnmt1, Krt222, Acta2, Mcu, Dock11, 4933426K07Rik, Maneal, Fam169b, Dclk3, Rhot2, Dennd5b, BE135658,
Prss23, Cdhr1, Pnpt1, Gucy1a1, Adgre4, Pip4k2a, Lss, D530037H12Rik, Napb, Utp23, Tafa1, Cenpt, Defa3, Mrs2, Septin6, Bckdk, Cacna1b, Sting1, Rad51, Reps2, Megf11, Acer1, Bcam, Rab11fip3, Adam15,
Rps6kc1, BB375376, Elovl7, 4921515G04Rik, Kcnk5, Crcp, L1cam, Fgd2, A230107N01Rik, Esyt3, Abca7, Slc25a2, Klhl5, Zscan21, Slc7a6, BG071782, Gm5914, Rad51ap1, Crmp1, Npcd, Desi1, Fam90a1b, B3gnt8, Tubb5, Cartpt,
Dkk2, Tra2b, Zfp948, AI662501, Pdia6, Syt1, Ints9, 9630017O17, Gramd1c, Kif5a, Stmn3, BG066676, Vopp1, Ifit2, Mapt, BM875990, Akna, Stx1a, Stmn2, Fgd4, Zfp24, AA111360, BB497148, Pnma1, Matcap1,
Ptpn2, Gmip, Ids, Eomes, Mapk8ip1, 1425720_AT, Heatr6, BE628495, Secisbp2, Crnkl1, BI988638, BE945915, A430108G06Rik, Tjp2, Cyp4x1, Klf7, Entr1, Gpr85, Cystm1, Irf4, Lrr1, 4930404F17Rik, Rufy2, Taf1d, Gm16740,
Zcchc18, Mrm1, Chgb, Vsir, Gla, Akirin2, Dnase1l2, Mettl5os, Atp5mc2, AI839084, Rgs13, Erich3, Spry4, Klc2, Ddah1, Cdca4, 2900041M22Rik, Prkx, Enoph1, Stoml3, Dnm1l, 4933422A05Rik, Ina, Actr1b, Msl2,
Jph4, Arhgap1, Mcm9, Ca4, BM240956, Umodl1, Nucleolin, Gt(ROSA)26Sor, Zfp14, Vcan, Bex2, Sos1, Tbc1d25, Aplp1, Nxnl2, Mlf2, BB762499, Plek, Adam23, Rdh14, Kif22, BE952877

Study: GDS2069
